# Epirubicin-2.7 mg/kg in Saline-Rat-Liver-3d

Organism: Rattus norvegicus
Source: Enrichr library DrugMatrix
Set type: genes differentially expressed in rat or human cells and tissues after a compound
Resource: https://ntp.niehs.nih.gov/drugmatrix/

Up-regulated or higher (287):
A2m, Abcb11, Abhd14b, Ace, Acox1, Acsm2, Acta2, Adora3, Agt, Ahcy, Ak3, Ak4, Akr1d1, Akr7a3, Alb, Amacr, Aox1, Ap2m1, Apcs, Apoa1, Apoa5, Arf4, Arl8b, As3mt, Asgr1,
Tat, Atp1b1, Atp5mc2, Atp6ap2, Banf1, Bri3, Btf3, Btg2, Bzw1, C17h6orf62-ps1, C1qbp, C2, C4bpa, C4bpb, C5h1orf50, C9, Cd14, Cd63, Cdc42ep4, Cdc50a, Cdkn1a, Cdo1, Cebpa, Cenpi, Cfi,
Chka, Chpt1, Chst10, Cideb, Cisd1, Clcn1, Cldn3, Clpx, Clu, Cops9, Cox5a, Cp, Creg1, Crot, Crym, Cth, Ctsc, Ctsd, Ctsl, Cxcl1, Cxxc5, Cyb5a, Cyp2a2, Cyp2c11, Cyp2e1,
Cyp3a23-3a1, Cyp7a1, Ddx6, Decr1, Degs1, Dohh, Dram2, Dsp, Dstn, Dusp7, Ei24, Eif4a1, Eif5, Emc3, Enc1, Enpp2, Ephx1, Etf1, F5, Fabp7, Fah, Fcgrt, Fech, Fetub, Fkbp1a,
Fmo1, Fmo3, Fmo5, Ftcd, Furin, Gabarap, Gc, Gchfr, Gck, Gdf15, Gjb1, Glod5, Glul, Glyatl2, Gstm1, Gstt3, Hacl1, Hadhb, Hao2, Havcr1, Herpud1, Hmga2, Hmgcr, Hmox1, Hnrnpk,
Hoga1, Hp, Hprt1, Hrg, HSD3B, Hsd3b7, Hspb8, Id1, Id2, Ifrd1, Igfbp2, Il1rap, Il6r, Immt, Inhbe, Inmt, Inpp5d, Itih3, Itih4, Ivns1abp, Junb, Kctd6, Klf9, Kynu, Lcat,
Lgals8, Litaf, LOC120102456, Lurap1l, Lyve1, Maob, Map3k12, Mfsd2a, Mgat3, Mgmt, Minpp1, Mpst, Mrps5, Mrps7, Mtpn, Napa, Ncald, Ndufa3, Nedd4, Nherf1, Nifk, Ninj1, Nipsnap3a, Nit1, Nlgn2,
Nop9, Npm1, Nptxr, Nr1i2, Nubp1, Nudt4, P4hb, Pabir1, Pbld1, Pdia3, Pdk2, Pecr, Pgam1, Pgrmc1, Phlda3, Pigr, Pkdcc, Plbd2, Plg, Plpp3, Pnpla2, Pnrc1, Polg2, Pon2, Popdc2,
Ppcs, Ppp1r3c, Ppp2r1b, Prdx1, Prdx4, Psma6, Psmd2, Puf60, Rab5if, Rad23b, Rapgef5, Rbp1, Rcl1, Rdh16, Retreg1, Retsat, RGD1561181, Rheb, Rnase4, Rnf8, Rnps1, Rpp14, Rps3a, Rps8, Rraga,
Sar1b, Scarb1, Scn4a, Sds, Selenop, Sephs2, Serpina10, Serpina3n, Serpina7, Serpind1, Sert1, Slc10a1, Slc16a1, Slc25a10, Slc25a25, Slc25a3, Slc27a2, Slc38a2, Slc38a4, Slc3a2, Slc6a13, Slco1a1, Smad5, Snw1, Snx5,
Srm, Stat3, Stmp1, Suclg1, Sult1a1, SULT1C1, Tab1, Tacr1, Tcp1, Timm23, Tm4sf4, Tmbim6, Tmem176a, Tmem205, Tmt1a, Tnf, Tnfrsf12a, Tob2, Tpst2, Tpt1, Tsc22d3, Tsku, Ube2b, Ube2g2, Ugdh,
Ugp2, UGT1A6, Ugt2b15, Vdac3, Vmp1, Vtn, Zeb1, Zfand6, Zfhx4, Zfp189, Zfp354a, Zfp36

Down-regulated or lower (313):
Aadac, Abcc2, Abcc6, Acaa1b, Acaa2, Acadl, Acadm, Acly, Acox2, Acss2, Acy1, Adtrp, Aif1, Akr1a1, Akr1c14, Alad, Alas2, Alcam, Aldh3a2, Amfr, Ammecr1l, Anapc2, Ang, Anpep, Anxa1,
Apobec1, Apoc1, Apoe, Arap1, Asic3, Atp5f1a, Atp5f1c, Atp5f1d, Atp5mc1, Atp5mc3, Avpr1a, Azgp1, Baat, Babam2, Bcas2, Bckdhb, Bkgd, Bola1, C18h18orf32, C1qa, C1qb, C1qc, C3, C5h1orf210, Ca3,
Cavin3, Ccdc126, Ccdc47, Ccl6, Cd74, Cdh1, CES5, Chchd3, Clec4f, Cmbl, Cmc1, Cmpk1, Comt, Copb2, Cope, Cops4, Copz1, Coq10a, Cox7b, Cpb2, Creld2, Ctla2a, Ctsf, Ctss, Cxcl12,
Cxcl9, Cycs, Cyp1a2, Cyp2c22, Cyp2c6, Cyp3a18, Cyp51, Dcxr, Ddc, Depp1, Dgat2, Dnajc3, Dnase1l3, Uox, Dpys, Dynlt3, Echdc2, Eef1b2, Eif2s1, Enpep, Erlin1, Fabp1, Fads1, Fads2, Fahd2a,
Fasn, Fcna, Fdft1, Fkbp11, Flna, Fmc1, Foxa2, Fth1, G0s2, G6pc1, Gamt, Gbe1, Gcgr, Gnb1, Gnmt, Grhpr, Grn, Gsta2, Gucy1b2, Haao, Hacd2, Hadh, Helz2, Hhex, Hmgb1,
Hmgn1, Hsd17b2, Hsd17b6, Hspa5, Hspe1, Ibsp, Icam1, Id3, Idi1, Inpp5b, Irf7, Isca2, Kank1, Katnbl1, Kcna2, Khk, Kmo, Lamtor2, Ldha, Ldhal1, Lhpp, Lipc, Lman1, LOC100910973, LOC120101643,
LOC685548, Lrp1, Lypla1, Manba, Manf, Map2k5, Mbl1, Mcee, Me1, Mgat4b, Mgst1, Mif, Mpc1, Mpnd, Mrpl15, Mrpl16, Mrpl18, Mrpl41, Mrps35, Msmo1, Msrb1, Mst1, Mtarc1, Mvd, Mvk,
Myd88, Myh9, Ndufa5, Ndufb10, Ndufb5, Ndufb7, Ndufb8, Ndufv2, Nit2, Nos2, Npc2, Nrep, Nsdhl, Oas1k, Ola1, Osgin1, Ostf1, Pccb, Pck1, Pdia4, Pemt, Pfkfb1, Pgap6, Phb2, Pklr,
Plaat3, Plac8, Plau, Plbd1, Pmvk, Pon1, Ppa1, Prkd3, Prlr, Prodh2, Prph, Psma4, Psma5, Psmb10, Psmb3, Psmb7, Psmb9, Psmc2, Psme1, Psme2, Pttg1ip, Pxmp2, Rab38, Rack1, Rai14,
Ran, Rarres2, Rbis, Rcbtb2, Rdh11, Rexo2, RGD1565157, Rnaset2, Rpl10, Rpl18, Rpl23, Rpl39, Rpl6, Rps11, Rps15, Rps17, Rps19, Rps20, Rps6, Rrp7a, RT1-Da, RT1-DMb, S100b, Samm50, Sc5d,
Sccpdh, Scp2, Sdhb, Serf2, Serp1, Serpina3c, Serping1, Shmt2, Slc19a2, Slc22a1, Slc22a7, Slc25a30, Slc40a1, Smim14, Smpd1, Snrnp25, Sod1, Sod2, Sparc, Spcs3, Spp2, Sqor, Srd5a1, St3gal6, Stac3,
Stat2, Stbd1, Sub1, Sult1e1, Sult2a1, Tardbp, Tbca, Tgoln2, Timm10, Timm13, Tln2, Tm9sf1, Tm9sf2, Tmed7, Tmem135, Tmem14c, Tmem150a, Tmem256, Tmem50a, Tpsb2, Tram1, Trap1, Trir, Trpm7, Tst,
Txn1, Tyrobp, Ube2l6, Ubl4a, Ubqln1, Upb1, Use1, Uso1, Vdac2, Vkorc1, Vps29, Washc3, Zfp36l1
